# CPC006 HCC515 24H-perhexiline maleate-10.0

Organism: Homo sapiens
Source: Enrichr library LINCS L1000 Chem Pert
Set type: genes differentially expressed after treatment with a drug or compound
Resource: https://clue.io/

Up-regulated or higher (64):
DNMT3L, CDK4, CXCL11, ZWINT, NR0B2, CHRND, PTK2B, L1CAM, FAM53C, CEP76, BIRC2, EP400, INVS, CDHR1, GTF2H3, GHR, CAPN10, LMO4, CACYBP, ZWILCH, CLCNKB, AKR1C2, C2orf68, DEXI, GUCY1B1,
KIAA0753, IL13RA1, HIGD2A, HUS1, BATF, ABI2, CRISP1, HLF, PLCE1, CCL25, ERLIN1, MPIG6B, CHRDL1, APBA1, DHRS7, CPD, COL1A1, EDA, PMM2, GNB5, NR0B1, ADK, GPR12, GUCY1B2, CCR9,
TRIM13, CLCN7, PMAIP1, CTTN, DENND2D, ARHGEF3, NOTCH1, CDC20, DSTNP2, HIGD1B, CIZ1, CLTA, SYK, DOCK6

Down-regulated or lower (49):
DUSP3, CHRNA4, DSCC1, DDX5, AKT1, GTPBP4, LSR, CIAO3, BCL6, ADGRE3, ADAM3A, C8A, IL1B, CDKN2D, DCAKD, FXYD3, IARS2, OXCT1, ARL1, CD47, CES3, MBTPS1, CDKL5, STAT5B, ZC2HC1C,
ALAD, ATP8B2, H2AC8, CDC16, ATP8B4, TGFBR2, CHD9, PTPRC, TIMM17B, DDAH1, RPN1, BOP1, AMH, TIMM10B, CAPNS1, TRAM2, GABRG2, FOLH1, CTTN, ACTB, ADCY1, AMD1, CNOT4, EED
